# CPC006 SKM1 6H-trichostatin a-10.0

Organism: Homo sapiens
Source: Enrichr library LINCS L1000 Chem Pert
Set type: genes differentially expressed after treatment with a drug or compound
Resource: https://clue.io/

Up-regulated or higher (160):
ACAT2, ADAMTS7, AKAP13, AKAP9, ALDH7A1, ALDOB, ANAPC5, ANKRA2, ANXA9, APBA1, APLNR, APOC4, APOE, ARFGAP1, ARHGAP28, ARL4C, ASAP3, ASCC3, ASGR2, AURKA, AURKB, BABAM2, BACE2, BAP1, BATF,
BHMT2, BIRC5, C10orf95, C1orf35, C1QA, C1QB, C5, CA12, CACNA1D, CALU, CAPN6, CAPN9, CASP10, CASQ2, CCDC40, CCL19, CCNA1, CCR9, CD1B, CD2AP, CENPN, CEP85, CLEC11A, CLEC4A, CMA1,
COCH, COL18A1, COPS7B, COPS8, COPZ2, CORO1A, CPNE6, CREBL2, CREG1, CRH, CS, CTNNA1, CXCL10, CXCL3, CYLD, DDX52, DECR2, DHRS12, DHX8, DKC1, DKFZP434A062, DLEC1, DMTN, DNAH3, DNAJC7,
DPT, DRD1, DSG2, DST, DUSP22, EDNRA, EHD1, EN1, EPS8L1, ERBB3, ESRRA, ETHE1, ETV2, F7, FAM53C, FBXL14, FOSL2, FSHB, FYN, FZD1, FZD4, GABBR2, GADD45A, GALR2, GHR,
GNAI3, GNAT1, GNG10, GPER1, H2AX, H2BC8, HEBP1, HLTF, HNRNPD, HRH4, HS2ST1, HSPA4, HSPH1, IFT122, IL13RA1, IMPDH1, ITGB3, ITSN2, KMO, LSM14A, MAP3K4, MBNL1, MEAK7, MTHFR, NAXD,
NFIB, NOTCH1, NPAS1, NR2F6, NRXN2, NSG2, NSUN5, NSUN5P1, P2RY2, PATJ, PCK2, PDE4A, PLEKHM1, PNLIPRP2, POU3F2, PPFIBP1, PPIG, PRPF40A, PRX, PTK2B, RAB3GAP2, RASA1, RETREG2, REX1BD, SLC17A7,
SPICE1, STK10, STUM, TAF1D, TCP10L3, TCP11L1, TLCD3A, ZNF430, ZNF586, ZNF91

Down-regulated or lower (143):
- PAH (phenylalanine hydroxylase)
- APOBEC3F (apolipoprotein B mRNA editing enzyme catalytic subunit 3F)
- RFX5 (regulatory factor X5)
- GZMB (granzyme B)
- NIPSNAP1 (nipsnap homolog 1)
- FAM50A (family with sequence similarity 50 member A)
- G3BP1 (G3BP stress granule assembly factor 1)
- MTDH (metadherin)
- CFAP410 (cilia and flagella associated protein 410)
- STAT5B (signal transducer and activator of transcription 5B)
- TAF6 (TATA-box binding protein associated factor 6)
- TNPO2 (transportin 2)
- HMG20B (high mobility group 20B)
- ACYP2 (acylphosphatase 2)
- CLCNKB (chloride voltage-gated channel Kb)
- SLC25A46 (solute carrier family 25 member 46)
- PCMT1 (protein-L-isoaspartate (D-aspartate) O-methyltransferase)
- HHEX (hematopoietically expressed homeobox)
- PAK6 (p21 (RAC1) activated kinase 6)
- INHBA (inhibin subunit beta A)
- ZNF148 (zinc finger protein 148)
- ADAMTS9 (ADAM metallopeptidase with thrombospondin type 1 motif 9)
- FGA (fibrinogen alpha chain)
- BOP1 (BOP1 ribosomal biogenesis factor)
- H1-1 (H1.1 linker histone, cluster member)
- OR2W1 (olfactory receptor family 2 subfamily W member 1)
- ALOX5 (arachidonate 5-lipoxygenase)
- LOC100499177
- EHD2 (EH domain containing 2)
- PSMC6 (proteasome 26S subunit, ATPase 6)
- MACF1 (microtubule actin crosslinking factor 1)
- DEGS1 (delta 4-desaturase, sphingolipid 1)
- APBB2 (amyloid beta precursor protein binding family B member 2)
- AKAP6 (A-kinase anchoring protein 6)
- SHTN1 (shootin 1)
- NPAS2 (neuronal PAS domain protein 2)
- TMEM258 (transmembrane protein 258)
- C2 (complement C2)
- BMP4 (bone morphogenetic protein 4)
- RBMS1 (RNA binding motif single stranded interacting protein 1)
- EFCAB14 (EF-hand calcium binding domain 14)
- MFNG (MFNG O-fucosylpeptide 3-beta-N-acetylglucosaminyltransferase)
- DPYSL4 (dihydropyrimidinase like 4)
- MYO10 (myosin X)
- TGM1 (transglutaminase 1)
- CD40 (CD40 molecule)
- ARHGAP25 (Rho GTPase activating protein 25)
- APEH (acylaminoacyl-peptide hydrolase)
- RBM6 (RNA binding motif protein 6)
- DMAC2L (distal membrane arm assembly component 2 like)
- NRBP1 (nuclear receptor binding protein 1)
- EIF4A1 (eukaryotic translation initiation factor 4A1)
- URI1 (URI1 prefoldin like chaperone)
- DDIT4 (DNA damage inducible transcript 4)
- CASP3 (caspase 3)
- TOP2A (DNA topoisomerase II alpha)
- TBPL1 (TATA-box binding protein like 1)
- CSNK2A1 (casein kinase 2 alpha 1)
- CDK5RAP3 (CDK5 regulatory subunit associated protein 3)
- RAB11FIP2 (RAB11 family interacting protein 2)
- DNAJC12 (DnaJ heat shock protein family (Hsp40) member C12)
- PRR16 (proline rich 16)
- COL8A1 (collagen type VIII alpha 1 chain)
- ITSN1 (intersectin 1)
- GPAA1 (glycosylphosphatidylinositol anchor attachment 1)
- PNLIPRP1 (pancreatic lipase related protein 1)
- HSD17B11 (hydroxysteroid 17-beta dehydrogenase 11)
- CYTH1 (cytohesin 1)
- CASP6 (caspase 6)
- CDT1 (chromatin licensing and DNA replication factor 1)
- QTGAL (queuosine-tRNA galactosyltransferase)
- CHAT (choline O-acetyltransferase)
- B3GNT3 (UDP-GlcNAc:betaGal beta-1,3-N-acetylglucosaminyltransferase 3)
- H3C8 (H3 clustered histone 8)
- AJAP1 (adherens junctions associated protein 1)
- TGM2 (transglutaminase 2)
- C2orf68 (chromosome 2 open reading frame 68)
- ALMS1 (ALMS1 centrosome and basal body associated protein)
- CCNF (cyclin F)
- EYA2 (EYA transcriptional coactivator and phosphatase 2)
- DHRS2 (dehydrogenase/reductase 2)
- LPGAT1 (lysophosphatidylglycerol acyltransferase 1)
- IQGAP1 (IQ motif containing GTPase activating protein 1)
- DPYD (dihydropyrimidine dehydrogenase)
- ATOSB (atos homolog B)
- HSPD1 (heat shock protein family D (Hsp60) member 1)
- CPA4 (carboxypeptidase A4)
- ADAMTS8 (ADAM metallopeptidase with thrombospondin type 1 motif 8)
- ABHD6 (abhydrolase domain containing 6, acylglycerol lipase)
- DIAPH2-AS1 (DIAPH2 antisense RNA 1)
- ZSCAN2 (zinc finger and SCAN domain containing 2)
- KDM4B (lysine demethylase 4B)
- GABRA2 (gamma-aminobutyric acid type A receptor subunit alpha2)
- FAM13A (family with sequence similarity 13 member A)
- AIMP2 (aminoacyl tRNA synthetase complex interacting multifunctional protein 2)
- EPB41L2 (erythrocyte membrane protein band 4.1 like 2)
- GPR137 (G protein-coupled receptor 137)
- PRR15L (proline rich 15 like)
- DDX3X (DEAD-box helicase 3 X-linked)
- ALDOB (aldolase, fructose-bisphosphate B)
- MLNR (motilin receptor)
- CD207 (CD207 molecule)
- ACVR1 (activin A receptor type 1)
- DNAH17 (dynein axonemal heavy chain 17)
- CROCC (ciliary rootlet coiled-coil, rootletin)
- AGER (advanced glycosylation end-product specific receptor)
- ACTR2 (actin related protein 2)
- CYP2A7P1 (cytochrome P450 family 2 subfamily A member 7 pseudogene 1)
- NQO2 (N-ribosyldihydronicotinamide:quinone dehydrogenase 2)
- CHL1 (cell adhesion molecule L1 like)
- GATA3 (GATA binding protein 3)
- TRIM23 (tripartite motif containing 23)
- SGF29 (SAGA complex associated factor 29)
- CMKLR1 (chemerin chemokine-like receptor 1)
- LGR4 (leucine rich repeat containing G protein-coupled receptor 4)
- GPX1 (glutathione peroxidase 1)
- HILPDA (hypoxia inducible lipid droplet associated)
- OXA1L (OXA1L mitochondrial inner membrane insertase)
- DPP6 (dipeptidyl peptidase like 6)
- AOAH (acyloxyacyl hydrolase)
- CPSF7 (cleavage and polyadenylation specific factor 7)
- AGAP2 (ArfGAP with GTPase domain, ankyrin repeat and PH domain 2)
- ALX3 (ALX homeobox 3)
- ACTR5 (actin related protein 5)
- PIK3C3 (phosphatidylinositol 3-kinase catalytic subunit type 3)
- DNAJC4 (DnaJ heat shock protein family (Hsp40) member C4)
- MAPKAPK2 (MAPK activated protein kinase 2)
- HTATSF1 (HIV-1 Tat specific factor 1)
- SMNDC1 (survival motor neuron domain containing 1)
- HGFAC (HGF activator)
- PPP1R13L (protein phosphatase 1 regulatory subunit 13 like)
- NCK2 (NCK adaptor protein 2)
- DAXX (death domain associated protein)
- ADRB3 (adrenoceptor beta 3)
- KRT10 (keratin 10)
- TLE6 (TLE family member 6, subcortical maternal complex member)
- CACNB3 (calcium voltage-gated channel auxiliary subunit beta 3)
- MBNL1 (muscleblind like splicing regulator 1)
- BEX4 (brain expressed X-linked 4)
- DOCK9 (dedicator of cytokinesis 9)
- TSPAN3 (tetraspanin 3)
- TPI1 (triosephosphate isomerase 1)
- TCERG1 (transcription elongation regulator 1)
